# Adenosine_NCI-H2347

Organism: Homo sapiens
Source: Harmonizome dataset Tahoe Therapeutics Tahoe 100M Perturbation Atlas
Set type: drug perturbation
Association: gene-drug perturbation associations by differential expression of gene following drug perturbation
Measurement: gene expression by RNA-seq

Adenosine perturbation in NCI-H2347 cell line (Tahoe Therapeutics)

Increased expression (100):
- VEGFA (vascular endothelial growth factor A)
- LAMB3 (laminin subunit beta 3)
- EEF1A1 (eukaryotic translation elongation factor 1 alpha 1)
- MYH9 (myosin heavy chain 9)
- NDRG1 (N-myc downstream regulated 1)
- PLEC (plectin)
- PRRC2C (proline rich coiled-coil 2C)
- BHLHE40 (basic helix-loop-helix family member e40)
- CLDN4 (claudin 4)
- ACTG1 (actin gamma 1)
- SMURF1 (SMAD specific E3 ubiquitin protein ligase 1)
- EEF2 (eukaryotic translation elongation factor 2)
- SEMA3B (semaphorin 3B)
- LAMC2 (laminin subunit gamma 2)
- MSN (moesin)
- HSPA8 (heat shock protein family A (Hsp70) member 8)
- RBM25 (RNA binding motif protein 25)
- RPS3 (ribosomal protein S3)
- P4HA1 (prolyl 4-hydroxylase subunit alpha 1)
- TMF1 (TATA element modulatory factor 1)
- JUP (junction plakoglobin)
- ARRDC3 (arrestin domain containing 3)
- BRD2 (bromodomain containing 2)
- IGFBP3 (insulin like growth factor binding protein 3)
- CTSB (cathepsin B)
- EIF3A (eukaryotic translation initiation factor 3 subunit A)
- SLC2A1 (solute carrier family 2 member 1)
- CD44 (CD44 molecule (IN blood group))
- PPP1R15A (protein phosphatase 1 regulatory subunit 15A)
- APLP2 (amyloid beta precursor like protein 2)
- HNRNPH1 (heterogeneous nuclear ribonucleoprotein H1)
- YTHDC1 (YTH N6-methyladenosine RNA binding protein C1)
- HLA-B (major histocompatibility complex, class I, B)
- AHDC1 (AT-hook DNA binding motif containing 1)
- SOX4 (SRY-box transcription factor 4)
- AHNAK2 (AHNAK nucleoprotein 2)
- PPARD (peroxisome proliferator activated receptor delta)
- FLNB (filamin B)
- TPM3 (tropomyosin 3)
- AKAP13 (A-kinase anchoring protein 13)
- TUBB4B (tubulin beta 4B class IVb)
- KDM6A (lysine demethylase 6A)
- ST14 (ST14 transmembrane serine protease matriptase)
- FHIP1A (FHF complex subunit HOOK interacting protein 1A)
- EZR (ezrin)
- EIF4H (eukaryotic translation initiation factor 4H)
- ANXA1 (annexin A1)
- ENO2 (enolase 2)
- EIF4B (eukaryotic translation initiation factor 4B)
- GOLGA4 (golgin A4)
- CALR (calreticulin)
- FTH1 (ferritin heavy chain 1)
- RPS18 (ribosomal protein S18)
- KMT2C (lysine methyltransferase 2C)
- FLNA (filamin A)
- MYO5B (myosin VB)
- BASP1 (brain abundant membrane attached signal protein 1)
- HNRNPDL (heterogeneous nuclear ribonucleoprotein D like)
- BNIP3L (BCL2 interacting protein 3 like)
- RPL3 (ribosomal protein L3)
- SMAD3 (SMAD family member 3)
- SPSB1 (splA/ryanodine receptor domain and SOCS box containing 1)
- DUSP10 (dual specificity phosphatase 10)
- MACF1 (microtubule actin crosslinking factor 1)
- MICAL3 (microtubule associated monooxygenase, calponin and LIM domain containing 3)
- OPTN (optineurin)
- IGF2BP2 (insulin like growth factor 2 mRNA binding protein 2)
- POLR2A (RNA polymerase II subunit A)
- PTPRF (protein tyrosine phosphatase receptor type F)
- SYNCRIP (synaptotagmin binding cytoplasmic RNA interacting protein)
- SUPT5H (SPT5 homolog, DSIF elongation factor subunit)
- GBE1 (1,4-alpha-glucan branching enzyme 1)
- FUS (FUS DNA/RNA binding protein)
- SAMD4A (sterile alpha motif domain containing 4A)
- IER5 (immediate early response 5)
- TXNIP (thioredoxin interacting protein)
- BCL2L1 (BCL2 like 1)
- TRIO (trio Rho guanine nucleotide exchange factor)
- MYO10 (myosin X)
- TPR (translocated promoter region, nuclear basket protein)
- WSB1 (WD repeat and SOCS box containing 1)
- ABL2 (ABL proto-oncogene 2, non-receptor tyrosine kinase)
- AFDN (afadin, adherens junction formation factor)
- EHBP1L1 (EH domain binding protein 1 like 1)
- RPS12 (ribosomal protein S12)
- SF3B1 (splicing factor 3b subunit 1)
- VGLL3 (vestigial like family member 3)
- MYL6 (myosin light chain 6)
- CNNM4 (cyclin and CBS domain divalent metal cation transport mediator 4)
- ZC3H13 (zinc finger CCCH-type containing 13)
- CALM2 (calmodulin 2)
- YWHAG (tyrosine 3-monooxygenase/tryptophan 5-monooxygenase activation protein gamma)
- CTTN (cortactin)
- JUN (Jun proto-oncogene, AP-1 transcription factor subunit)
- RAB7A (RAB7A, member RAS oncogene family)
- MYO1E (myosin IE)
- PGBD5 (piggyBac transposable element derived 5)
- PLAUR (plasminogen activator, urokinase receptor)
- ADM (adrenomedullin)
- EGR1 (early growth response 1)

Decreased expression (100):
- GAPDH (glyceraldehyde-3-phosphate dehydrogenase)
- HSPA5 (heat shock protein family A (Hsp70) member 5)
- HSP90B1 (heat shock protein 90 beta family member 1)
- ASPH (aspartate beta-hydroxylase)
- S100A6 (S100 calcium binding protein A6)
- POTEF (POTE ankyrin domain family member F)
- PARP14 (poly(ADP-ribose) polymerase family member 14)
- ALCAM (activated leukocyte cell adhesion molecule)
- TSC22D2 (TSC22 domain family member 2)
- S100A10 (S100 calcium binding protein A10)
- TOP1 (DNA topoisomerase I)
- RPL35A (ribosomal protein L35a)
- TMSB10 (thymosin beta 10)
- AHNAK (AHNAK nucleoprotein)
- HMGA1 (high mobility group AT-hook 1)
- YWHAZ (tyrosine 3-monooxygenase/tryptophan 5-monooxygenase activation protein zeta)
- UBC (ubiquitin C)
- TOP2A (DNA topoisomerase II alpha)
- PGK1 (phosphoglycerate kinase 1)
- TMEM123 (transmembrane protein 123)
- CANX (calnexin)
- ANXA2 (annexin A2)
- FNDC3B (fibronectin type III domain containing 3B)
- NPEPPS (aminopeptidase puromycin sensitive)
- HSP90AA1 (heat shock protein 90 alpha family class A member 1)
- CD2AP (CD2 associated protein)
- SMURF2 (SMAD specific E3 ubiquitin protein ligase 2)
- IFI16 (interferon gamma inducible protein 16)
- GNAS (GNAS complex locus)
- CCND1 (cyclin D1)
- TPT1 (tumor protein, translationally-controlled 1)
- TKT (transketolase)
- ZFAND3 (zinc finger AN1-type containing 3)
- MBOAT2 (membrane bound glycerophospholipid O-acyltransferase 2)
- TBL1XR1 (TBL1X/Y related 1)
- KCNQ5 (potassium voltage-gated channel subfamily Q member 5)
- UBA6 (ubiquitin like modifier activating enzyme 6)
- MAP4K5 (mitogen-activated protein kinase kinase kinase kinase 5)
- RBPJ (recombination signal binding protein for immunoglobulin kappa J region)
- RPLP1 (ribosomal protein lateral stalk subunit P1)
- RPLP0 (ribosomal protein lateral stalk subunit P0)
- LIMCH1 (LIM and calponin homology domains 1)
- FXR1 (FMR1 autosomal homolog 1)
- RPS23 (ribosomal protein S23)
- SP100 (SP100 nuclear body protein)
- HMGB2 (high mobility group box 2)
- RPS24 (ribosomal protein S24)
- RPL32 (ribosomal protein L32)
- ARHGAP29 (Rho GTPase activating protein 29)
- RHEB (Ras homolog, mTORC1 binding)
- RAB1A (RAB1A, member RAS oncogene family)
- USP3 (ubiquitin specific peptidase 3)
- CDC50A (cell division cycle 50 P4-ATPase accessory subunit A)
- SLC5A3 (solute carrier family 5 member 3)
- NUCKS1 (nuclear casein kinase and cyclin dependent kinase substrate 1)
- RPS25 (ribosomal protein S25)
- GARS1 (glycyl-tRNA synthetase 1)
- ERO1A (endoplasmic reticulum oxidoreductase 1 alpha)
- CD46 (CD46 molecule)
- IFI27 (interferon alpha inducible protein 27)
- FUT8 (fucosyltransferase 8)
- RAD21 (RAD21 cohesin complex component)
- RPL27A (ribosomal protein L27a)
- ENO1 (enolase 1)
- RPL8 (ribosomal protein L8)
- FN1 (fibronectin 1)
- KRT7 (keratin 7)
- PTMA (prothymosin alpha)
- PDLIM5 (PDZ and LIM domain 5)
- RPL19 (ribosomal protein L19)
- TUBA1B (tubulin alpha 1b)
- ARF1 (ARF GTPase 1)
- RHOBTB3 (Rho related BTB domain containing 3)
- EIF2AK2 (eukaryotic translation initiation factor 2 alpha kinase 2)
- IFITM3 (interferon induced transmembrane protein 3)
- HNRNPA2B1 (heterogeneous nuclear ribonucleoprotein A2/B1)
- VCL (vinculin)
- CCNI (cyclin I)
- VIM (vimentin)
- ERRFI1 (ERBB receptor feedback inhibitor 1)
- IFIH1 (interferon induced with helicase C domain 1)
- SCD (stearoyl-CoA desaturase)
- MRPS6 (mitochondrial ribosomal protein S6)
- ARL6IP1 (ARL6 interacting reticulophagy regulator 1)
- LPP (LIM domain containing preferred translocation partner in lipoma)
- STEAP4 (STEAP4 metalloreductase)
- SEMA3A (semaphorin 3A)
- RPS5 (ribosomal protein S5)
- ZC3H11A (zinc finger CCCH-type containing 11A)
- DCBLD2 (discoidin, CUB and LCCL domain containing 2)
- PRRC1 (proline rich coiled-coil 1)
- RHOA (ras homolog family member A)
- VDAC1 (voltage dependent anion channel 1)
- DEK (DEK proto-oncogene)
- PLAU (plasminogen activator, urokinase)
- TXNRD1 (thioredoxin reductase 1)
- PDIA3 (protein disulfide isomerase family A member 3)
- TRAM1 (translocation associated membrane protein 1)
- RPS16 (ribosomal protein S16)
- LY6E (lymphocyte antigen 6 family member E)
